Organism: Homo sapiens
Source: Harmonizome dataset Carcinogenome Chemical Perturbation Carcinogenicity Signatures
Set type: small molecule perturbation
Association: gene-small molecule perturbation associations by differential expression of gene following small molecule perturbation
Measurement: gene expression by L1000 assay

Increased expression (55):
PAF1 PPP1R13B KLHL21 TBPL1 RBP4 ACAA1 RBKS PPM1D APPBP2 AP1B1 GARRE1 MGAM RCOR3 MSRA DPM3 MNAT1 GPATCH1 HLF TRAPPC11 PDE9A VPS45 FBXL2 ARHGAP29 E4F1 ZNF280D
ATAD2B TMEM183A EXOC1 ACYP2 MMUT NOTCH1 WDR7 CDKN2AIP PISD NID2 CFI CRIPT COG2 ZNF586 CREB1 ZNF571 PDZRN3 PDK2 CLEC5A ZSCAN26 HEATR6 TRIM13 SLC75A1 DUSP11 TAF11
SNX7 NDEL1 HPGDS CASD1 KIT

Decreased expression (46):
- HSPA8 (heat shock protein family A (Hsp70) member 8)
- KRT14 (keratin 14)
- LAP3 (leucine aminopeptidase 3)
- TXNDC9 (thioredoxin domain containing 9)
- HAT1 (histone acetyltransferase 1)
- CD44 (CD44 molecule (IN blood group))
- STARD7 (StAR related lipid transfer domain containing 7)
- CANT1 (calcium activated nucleotidase 1)
- G3BP1 (G3BP stress granule assembly factor 1)
- FABP5 (fatty acid binding protein 5)
- MSN (moesin)
- ANXA2 (annexin A2)
- CD70 (CD70 molecule)
- HNRNPAB (heterogeneous nuclear ribonucleoprotein A/B)
- PSMA6 (proteasome 20S subunit alpha 6)
- ATOX1 (antioxidant 1 copper chaperone)
- TIMP1 (TIMP metallopeptidase inhibitor 1)
- PABPC1 (poly(A) binding protein cytoplasmic 1)
- RPS6KA4 (ribosomal protein S6 kinase A4)
- PABPC3 (poly(A) binding protein cytoplasmic 3)
- ETFB (electron transfer flavoprotein subunit beta)
- CCT4 (chaperonin containing TCP1 subunit 4)
- PPP2R5E (protein phosphatase 2 regulatory subunit B'epsilon)
- ATIC (5-aminoimidazole-4-carboxamide ribonucleotide formyltransferase/IMP cyclohydrolase)
- FAM222B (family with sequence similarity 222 member B)
- IRAK1 (interleukin 1 receptor associated kinase 1)
- AIMP2 (aminoacyl tRNA synthetase complex interacting multifunctional protein 2)
- UBA52 (ubiquitin A-52 residue ribosomal protein fusion product 1)
- FHL2 (four and a half LIM domains 2)
- TMPRSS6 (transmembrane serine protease 6)
- MMADHC (metabolism of cobalamin associated D)
- RPL12 (ribosomal protein L12)
- ARPC5L (actin related protein 2/3 complex subunit 5 like)
- KARS1 (lysyl-tRNA synthetase 1)
- RPL37 (ribosomal protein L37)
- IGF2BP2 (insulin like growth factor 2 mRNA binding protein 2)
- AATF (apoptosis antagonizing transcription factor)
- NUDT18 (nudix hydrolase 18)
- RLIM (ring finger protein, LIM domain interacting)
- RPL6 (ribosomal protein L6)
- RCN1 (reticulocalbin 1)
- GORASP2 (golgi reassembly stacking protein 2)
- CHRNB2 (cholinergic receptor nicotinic beta 2 subunit)
- CERS6 (ceramide synthase 6)
- CD81 (CD81 molecule)
- ZBED1 (zinc finger BED-type containing 1)

Gene set: CRCGN017_MCF10A.TP53.M_24H:D03
omeprazole 11.11 um perturbation at 24 h in MCF10A.TP53.M (Carcinogenome)
